Gene set: CPC006 SW948 6H-akt inhibitor iv-10.0
Species: Homo sapiens
Database: Enrichr library LINCS L1000 Chem Pert
Set type: genes differentially expressed after treatment with a drug or compound
Resource: https://clue.io/

Up-regulated or higher (114):
AAK1 ABCB6 ABCC6 ABCC8 ADD3 AMELY ANAPC5 ANKRA2 AOX1 APBB2 APOA1 ARHGAP19 ARHGAP22 ATP6V0C ATP6V0E1 BABAM2 BAG3 BAZ2A BCAR3 CCND2 CD44 CLCNKB COCH CYP2A7P1 DECR2
DICER1 DNTTIP2 DPF2 EDA EIF4B EPS8L1 FGA FMR1 GJD2 GNAI3 GTF3C2 HBB HSPG2 HUNK HUS1 IDH3B IL22RA1 INPP5B ITCH ITGA2B ITPK1 KBTBD11 KCNJ12 KERA KIAA0485
KIF14 KIF15 KIF17 KLHL35 LDLRAP1 LMF2 LMO4 LRRC41 LY75 MAB21L1 MELK MSX1 MYO10 NEU2 NPAS2 NPHS1 NPHS2 NPR2 NRG1 NRXN2 P2RX5 P2RY2 PATJ PAX4 PDE4A
PDE4DIP PLCE1 PLEKHH3 POLR1HASP POU3F2 PRAMEF11 PRNP PRSS23 PRUNE1 PTPN21 RAB2A RASA1 SPDL1 STUM SUB1 SYNRG TAF6 TCF12 TNFRSF11B UCP3 UTP14A WASHC3 WFDC8 ZNF10 ZNF783
ZNF839 ZNF84 ZNF93 ZNHIT1 ZNHIT2 ZNHIT6 ZNRF4 ZP2 ZPBP ZRSR2 ZSCAN12 ZSCAN16 ZYX ZZEF1

Down-regulated or lower (65):
- ABCF3 (ATP binding cassette subfamily F member 3)
- ACAA1 (acetyl-CoA acyltransferase 1)
- ACO1 (aconitase 1)
- AGPAT1 (1-acylglycerol-3-phosphate O-acyltransferase 1)
- AK2 (adenylate kinase 2)
- AKAP13 (A-kinase anchoring protein 13)
- AKR1C1 (aldo-keto reductase family 1 member C1)
- ALPK3 (alpha kinase 3)
- AMT (aminomethyltransferase)
- AMZ2 (archaelysin family metallopeptidase 2)
- APOBR (apolipoprotein B receptor)
- AQP1 (aquaporin 1 (Colton blood group))
- ARHGAP12 (Rho GTPase activating protein 12)
- ARMH3 (armadillo like helical domain containing 3)
- ASMTL (acetylserotonin O-methyltransferase like)
- ATXN7L1 (ataxin 7 like 1)
- BAX (BCL2 associated X, apoptosis regulator)
- BNC2 (basonuclin zinc finger protein 2)
- CABP1 (calcium binding protein 1)
- CALB2 (calbindin 2)
- CASP6 (caspase 6)
- CBX8 (chromobox 8)
- CCDC106 (coiled-coil domain containing 106)
- CCL18 (C-C motif chemokine ligand 18)
- CCL5 (C-C motif chemokine ligand 5)
- CD63 (CD63 molecule)
- CD84 (CD84 molecule)
- CEP83 (centrosomal protein 83)
- CEP97 (centrosomal protein 97)
- CHCHD7 (coiled-coil-helix-coiled-coil-helix domain containing 7)
- CLN5 (CLN5 lysosomal BMP synthase)
- COG7 (component of oligomeric golgi complex 7)
- DAXX (death domain associated protein)
- DLEC1 (DLEC1 cilia and flagella associated protein)
- DLGAP1 (DLG associated protein 1)
- DNAJC4 (DnaJ heat shock protein family (Hsp40) member C4)
- DOCK2 (dedicator of cytokinesis 2)
- DSG2 (desmoglein 2)
- EED (embryonic ectoderm development)
- EHMT1 (euchromatic histone lysine methyltransferase 1)
- FAM222B (family with sequence similarity 222 member B)
- GLUD2 (glutamate dehydrogenase 2)
- GP2 (glycoprotein 2)
- GYG2 (glycogenin 2)
- IQGAP1 (IQ motif containing GTPase activating protein 1)
- LHCGR (luteinizing hormone/choriogonadotropin receptor)
- PCBD1 (pterin-4 alpha-carbinolamine dehydratase 1)
- PHKB (phosphorylase kinase regulatory subunit beta)
- PIK3R3 (phosphoinositide-3-kinase regulatory subunit 3)
- RBM6 (RNA binding motif protein 6)
- RSRP1 (arginine and serine rich protein 1)
- SLC35F6 (solute carrier family 35 member F6)
- SMNDC1 (survival motor neuron domain containing 1)
- STX4 (syntaxin 4)
- TMEM258 (transmembrane protein 258)
- TOR4A (torsin family 4 member A)
- TSPAN4 (tetraspanin 4)
- UBE2J1 (ubiquitin conjugating enzyme E2 J1)
- VPS72 (vacuolar protein sorting 72 homolog)
- XBP1 (X-box binding protein 1)
- ZNF821 (zinc finger protein 821)
- ZNF83 (zinc finger protein 83)
- ZNF862 (zinc finger protein 862)
- ZNF91 (zinc finger protein 91)
- ZSCAN5A (zinc finger and SCAN domain containing 5A)
